cinchonine
Homo sapiens, DSigDB

Evidence: expression signature from Connectivity Map microarrays

Down in HL60 cells (4):
CD69, CTSZ, EGR1, PPP3R1

Up in HL60 cells (2):
ME1 GCLM

Down in MCF7 cells (8):
ALAS1 ATM GINS4 GNL3L LINC00273 MED18 TFRC ZNF652

Up in MCF7 cells (2):
- HMOX1 (heme oxygenase 1)
- SLC35E2A (solute carrier family 35 member E2A (pseudogene))

Down in PC3 cells (1):
- ALAS1 (5'-aminolevulinate synthase 1)

Up in PC3 cells (16):
- LOC100653061
- PCNX1 (pecanex 1)
- DIDO1 (death inducer-obliterator 1)
- SNORD84 (small nucleolar RNA, C/D box 84)
- POLQ (DNA polymerase theta)
- HMOX1 (heme oxygenase 1)
- GUSBP3 (GUSB pseudogene 3)
- GTF2H2B (general transcription factor IIH subunit 2B (pseudogene))
- ASAP1-IT1 (ASAP1 intronic transcript 1)
- SF1 (splicing factor 1)
- GUSBP9 (GUSB pseudogene 9)
- CYP1B1 (cytochrome P450 family 1 subfamily B member 1)
- RSRP1 (arginine and serine rich protein 1)
- DDX39B (DExD-box helicase 39B)
- MTCL2 (microtubule crosslinking factor 2)
- ATP6V1G2-DDX39B (ATP6V1G2-DDX39B readthrough (NMD candidate))
